Organism: Homo sapiens
Source: Harmonizome dataset LINCS L1000 CMAP Signatures of Differentially Expressed Genes for Small Molecules
Set type: small molecule perturbation
Association: gene-small molecule associations by differential expression of gene following small molecule perturbation
Measurement: gene expression by L1000 assay

Increased expression (66):
1060P11.3, AKAP12, AKR1C1, ASNS, ATP2B1, BAX, CBR1, CBS, CCNG2, CFB, CHMP4A, CNOT4, COL9A3, COMP, CXCL1, CXCL5, CXCL8, DDIT4, DHRS2, DNAJB1, DOK5, EEF1A2, ERO1A, FHL2, GCLM,
GMFB, GRB10, HMOX1, HSPA6, ICAM2, IGF2BP3, IGKC, ISLR, LTBP2, LTF, MAPT, MSLN, MUC16, NBL1, NDRG1, NEB, NQO1, NR2F6, PENK, POLG2, RELB, SH3TC1, SLC16A6, SLC1A4, SLC38A1,
SLC7A11, SQSTM1, STC2, STEAP1, SYNE3, SYNM, TAGLN, TCTN1, TFF1, TFPI2, TMEM100, TXNRD1, UGDH, VEGFA, VWF, WIPI1

Decreased expression (67):
ALDH1A1, AMIGO2, ANOS1, AQP3, ARID5B, CAST, CCND2, CDC42, CEACAM5, CEACAM6, CITED2, CKB, CLC, CLU, CTSH, CXADR, CYB5A, DACH1, DDX3Y, DLC1, DUOX2, EBP, EREG, FAM13A, FCER1A,
FLRT2, GATA3, GBP1, GJA1, GRAMD2B, HOPX, HOXA10, HPGD, ID2, IFITM2, IFITM3, IGFBP7, KANK1, KIF20A, KRT1, KRT10, LOX, LPAR6, MID1, MITF, MYOF, NEDD9, NMU, NPTX2, NRGN,
NXN, OLFM4, P3H2, PTTG1, RGS1, S100A8, SCNN1A, SELENBP1, SLC39A8, SLC5A3, SNCA, SOX11, TIPARP, TLR4, TNFSF10, TUBB2A, TYRP1

Gene list: BRD-K10882151_BO2 (inhibits RAD51)_LOVO_6.0_h_40.0_um
